# POU1F1

Organism: Homo sapiens
Source: Harmonizome dataset LINCS L1000 CMAP CRISPR Knockout Consensus Signatures
Set type: gene perturbation
Association: gene-gene associations by differential expression of gene A following perturbation of gene B
Measurement: gene expression by L1000 assay

POU class 1 homeobox 1. This gene encodes a member of the POU family of transcription factors that regulate mammalian development. The protein regulates expression of several genes involved in pituitary development and hormone expression. Mutations in this genes result in combined pituitary hormone deficiency. Multiple transcript variants encoding different isoforms have been found for this gene. [provided by RefSeq, Jul 2008] (NCBI Entrez Gene Database, 5449)

Increased expression (249):
TACSTD2, LTF, S100A8, S100A9, KRT14, CA2, STOM, SLC1A1, KRT17, S100A7, SDC1, SLPI, CLCA2, GSTA1, CXCL12, CCN2, VNN1, SERPINB5, MCL1, RARRES2, AQP3, EIF5, RASGRP1, CD55, CD59,
NQO2, KRT7, JCHAIN, PAK1, CAV2, ADM, BBOX1, KYNU, OXA1L, KRT13, IKZF1, DEFB1, TMEM45A, CEACAM6, PERP, KRT6A, HTATIP2, S100A12, SPRR1B, OXTR, RUNX3, SERPINB9, HBD, ELK3, TFAP2C,
IL32, GALNT14, TCN1, CRISP3, CHSY1, S100A2, PPL, SLC31A2, CSTA, ALDOB, CXCL14, FKBP11, BIRC3, RSL1D1, MNDA, GCH1, CXCL9, CNN2, CXCL10, ORC1, AHSP, FLNA, SERPINB3, AOX1, ERG,
ZFAND5, ECHDC3, F2R, PDZK1IP1, PIEZO1, APOBEC3A, TNFSF10, PODXL, NHERF1, PEA15, SLC25A6, KRT6B, IL18, IL15RA, GJA1, SLC2A5, MZB1, CLU, SIRPA, CHST15, LYPD3, PLXNC1, FGG, CDK14, HBB,
PAWR, CD93, PIK3CD, RHCG, GPI, CTSG, BMI1, IGFBP2, EDNRB, CSRP2, ARG1, PDLIM2, DSG3, KMO, ALDH8A1, FCN1, AZGP1, GBA3, LY96, CYTIP, KCNAB2, SPRR1A, AKR1B10, CRK, DAD1,
SLC6A8, ABCB4, PPIF, APOL2, MSRB2, ANXA3, SERPING1, IL15, SNRK, ARPC5L, SLC4A1, BAG1, CERS2, EHD3, SEMA4D, GATM, LY75, SERPINB4, PMM2, AGTR1, PDE4B, LYST, HECA, RGCC, CLEC2B,
TRAM1, DSC2, TIMP3, PGD, RAPGEF2, RUNX1, RCAN1, IMPA2, CYP27B1, DPYS, SPSB3, GPR171, RIPOR2, TFEC, BHMT, ACTN1, UGT2B28, EXT1, PPID, TLR4, HPGD, AFM, TBC1D9, H1-10, POU2AF1,
DLG1, GIMAP4, FLT3, KIF14, SNCA, PLK2, EHBP1, LMO2, SEC16A, FADD, ZNF267, BICC1, MAPKAPK2, TLR2, TNS3, CRP, GATD3, PLG, MARCKS, IRAK3, HCLS1, HSPB1, MAGEA3, F9, ADAM10,
CYP2C8, ADIPOR2, AIM2, ANOS1, SLC39A6, PXDN, SMPDL3A, KCNJ15, FCN3, NCF2, MICB, SAA4, SLC39A14, ENPEP, DEFA4, DRAM1, KAZN, MSRB1, MAL, NFKBIE, AZU1, RNF44, CYP4A11, KRT16, INSR,
MEF2A, SERPINB2, STK10, BHMT2, LAMB3, JADE1, QDPR, EREG, EMCN, ATP10D, NOX4, NFE2L2, C9, NUSAP1, ACTN4, ATP1A1, TSC22D2, ALOX5, COPA, CLIP2, SETD5, KRT5, PON1, SHC1

Decreased expression (250):
CHP1, DLK1, IFI6, MATN2, GREB1, PEG3, SERPINF1, NCAM1, PCP4, PPP1R13B, ATP1A2, LGR5, PTPRN2, EIF5A, PDE9A, ENC1, NUTF2, RAMP1, EPHB2, AGR2, S100A10, TGFBI, AMIGO2, PAGE4, SCG5,
COLEC12, RARRES1, PCDH9, STT3A, ZNF589, TPPP3, MEN1, RPS4Y1, NUDT11, PLN, CD9, EPHX1, MYH11, PRUNE2, FN1, TFF3, NEFH, REEP1, SMYD3, DPYSL3, INSM1, AGAP1, FXYD6, NFAT5, HNRNPL,
SUCLG2, PDIA4, ARID4A, RNASE1, LAMP5, APLP2, PRKCA, ENPP1, CHKB, MLPH, IL17RB, RHOBTB3, AOC1, NBL1, PTN, SRC, MICAL2, LDB3, MUC2, COL1A2, COL16A1, MDK, LMO3, PCNA, GNG4,
PDGFRL, RAP2A, KIF1A, ZDHHC8BP, PLA2G2A, EPS8, BCHE, ID4, ITM2A, SLC26A2, DES, EPHA4, STK39, PTPRD, SCGB2A1, CLCA1, PDZRN3, COL9A3, GMPR, MSANTD2, SLC12A2, FCGBP, F3, MLF1, ALOX15B,
PAK1IP1, OGN, MCUB, CD177, PNMA1, NID2, MT1M, BEX1, PDE8B, SMTN, ZBTB20, OAT, GSN, SORBS1, MXRA7, MGP, BIK, CNTNAP2, ST18, TOB1, BNC2, TRPS1, LGALS3, ST14, MEG3,
BAG2, LEFTY1, BCAS1, RABGAP1L, ADORA2B, COL6A1, KIF3A, LGALS1, TMEM158, CUEDC1, DIRAS3, PCOLCE2, NCAPD3, ABCC4, COL6A2, THBS4, SST, MARCKSL1, ACTG2, SSR3, AFP, PLPPR1, TIMM22, TEAD1, IL1R1,
HLA-DQA1, STEAP1, SOBP, DEGS1, CLDN3, TNNT1, ENDOD1, FLNC, TDP2, VIM, ZG16, ASCL1, UFL1, SLN, CERT1, NLRP2, MAF, PDLIM3, PPFIBP1, TMX4, TYROBP, H1-2, MYBPC1, COL6A3, TCEAL2,
CRIP1, CRABP1, MAP9, ASRGL1, SPON2, LSM5, FAM162A, HMGB2, TCTA, WSB1, SLC26A3, HS3ST1, PER2, BHLHE41, CHGB, RFC5, IGSF1, CST3, ZC2HC1A, COPS8, TIPRL, HMGN4, SCN3A, HNRNPA3, EDNRA,
ZNF532, PCCA, SOX9, TTC39A, MX1, TMEM35A, MAGEH1, SPAG16, TBL1X, THBS3, HS3ST2, REG1B, SCD, LSM12, PPIB, MTMR2, PROM1, CRLF1, SSPN, REG1A, COPG1, PARM1, ABCG2, CHRNA3, MSLN,
POLR2D, GSR, LPAR1, ELAPOR1, DYNC1I1, ATP10B, KRAS, PLP1, MS4A12, ARHGAP6, RUFY3, ISLR, ISYNA1, RIMS3, PPP1CB, KDELR3, NVL, SDC2, TOX, ABHD2, SEMA4G, ZBTB38, DDX11, CXCL3, SLC4A4

Link: https://ncbi.nlm.nih.gov/gene/5449
